Organism: Homo sapiens
Source: Enrichr library LINCS L1000 Chem Pert
Set type: genes differentially expressed after treatment with a drug or compound
Resource: https://clue.io/

Up-regulated or higher (84):
- ADSS2 (adenylosuccinate synthase 2)
- AGRN (agrin)
- AHCYL2 (adenosylhomocysteinase like 2)
- ALOX5AP (arachidonate 5-lipoxygenase activating protein)
- ANKRD2 (ankyrin repeat domain 2)
- APOA1 (apolipoprotein A1)
- ARFRP1 (ARF related protein 1)
- ARHGEF3 (Rho guanine nucleotide exchange factor 3)
- ASAP3 (ArfGAP with SH3 domain, ankyrin repeat and PH domain 3)
- ASB4 (ankyrin repeat and SOCS box containing 4)
- ATF4 (activating transcription factor 4)
- B4GALT4 (beta-1,4-galactosyltransferase 4)
- BMP3 (bone morphogenetic protein 3)
- CACNA1I (calcium voltage-gated channel subunit alpha1 I)
- CASP1 (caspase 1)
- CBFA2T2 (CBFA2/RUNX1 partner transcriptional co-repressor 2)
- CCDC144A (coiled-coil domain containing 144A)
- CCDC91 (coiled-coil domain containing 91)
- CCHCR1 (coiled-coil alpha-helical rod protein 1)
- CCND3 (cyclin D3)
- CD24 (CD24 molecule)
- CDK13 (cyclin dependent kinase 13)
- CEACAM5 (CEA cell adhesion molecule 5)
- CEP68 (centrosomal protein 68)
- CLU (clusterin)
- CNOT8 (CCR4-NOT transcription complex subunit 8)
- COPS8 (COP9 signalosome subunit 8)
- CTRB2 (chymotrypsinogen B2)
- DDX28 (DEAD-box helicase 28)
- DPM2 (dolichyl-phosphate mannosyltransferase subunit 2, regulatory)
- DTNA (dystrobrevin alpha)
- EBF2 (EBF transcription factor 2)
- ENSA (endosulfine alpha)
- FERMT2 (FERM domain containing kindlin 2)
- GFAP (glial fibrillary acidic protein)
- GRK4 (G protein-coupled receptor kinase 4)
- HAVCR1 (hepatitis A virus cellular receptor 1)
- HEATR1 (HEAT repeat containing 1)
- HEBP1 (heme binding protein 1)
- HLF (HLF transcription factor, PAR bZIP family member)
- HLTF (helicase like transcription factor)
- HNRNPA3 (heterogeneous nuclear ribonucleoprotein A3)
- HOXB8 (homeobox B8)
- HUS1 (HUS1 checkpoint clamp component)
- IFI44L (interferon induced protein 44 like)
- IFT81 (intraflagellar transport 81)
- IPO7 (importin 7)
- ITGA2B (integrin subunit alpha 2b)
- KANSL2 (KAT8 regulatory NSL complex subunit 2)
- KCNAB1 (potassium voltage-gated channel subfamily A regulatory beta subunit 1)
- KNG1 (kininogen 1)
- KNL1 (kinetochore scaffold 1)
- LLPH (LLP homolog, long-term synaptic facilitation factor)
- LOXL2 (lysyl oxidase like 2)
- MIA2 (MIA SH3 domain ER export factor 2)
- MPP3 (MAGUK p55 scaffold protein 3)
- NALF2 (NALCN channel auxiliary factor 2)
- NEU2 (neuraminidase 2)
- NPR2 (natriuretic peptide receptor 2)
- NR2E3 (nuclear receptor subfamily 2 group E member 3)
- NRF1 (nuclear respiratory factor 1)
- NRSN2 (neurensin 2)
- NRTN (neurturin)
- NTRK3 (neurotrophic receptor tyrosine kinase 3)
- PGRMC1 (progesterone receptor membrane component 1)
- PLCB3 (phospholipase C beta 3)
- PLS1 (plastin 1)
- PNLIPRP2 (pancreatic lipase related protein 2 (gene/pseudogene))
- PPP2R5D (protein phosphatase 2 regulatory subunit B'delta)
- PREPL (prolyl endopeptidase like)
- PROM1 (prominin 1)
- PTPRJ (protein tyrosine phosphatase receptor type J)
- PVR (PVR cell adhesion molecule)
- RFPL2 (ret finger protein like 2)
- RFX1 (regulatory factor X1)
- RNF19A (ring finger protein 19A, RBR E3 ubiquitin protein ligase)
- RPL31 (ribosomal protein L31)
- SSTR3 (somatostatin receptor 3)
- SYNRG (synergin gamma)
- TBC1D1 (TBC1 domain family member 1)
- YIF1B (Yip1 interacting factor homolog B, membrane trafficking protein)
- ZNF148 (zinc finger protein 148)
- ZNF821 (zinc finger protein 821)
- ZNF83 (zinc finger protein 83)

Down-regulated or lower (71):
ARL6IP4 CLTC RAB11FIP2 AMBN COL4A3 HOXA10 FBXO9 PSMA7 BTF3P11 DENND2A CTNNA1 PCM1 BLMH ETFB CYP3A43 EXOG EGFR GRIK5 BMP4 HIVEP2 ADSL WASHC4 TNNT1 RFX5 ADO
TBX2 CRYGC ACOT7 UBR5 CRYGA GRIN1 GADD45A TRIB3 CX3CR1 SGCB ANKRD10 CRYGB DCPS OSGIN1 PRKCQ GAP43 DLG5 CALM1 H3C8 KCNF1 QTMAN COL6A2 FBXW12 LMO4 DDX3X
LRPAP1 COX11 RERGL PPIA IDS HELZ RHOV MYLK EDAR ADAMTS8 YWHAQ SLC35A1 CAB39 BST1 GDPD5 FAM13A CD46 NRAS CCDC85B CCDC40 PSMB10

Gene list: CPC008 MCF7 6H-vu0420364-1-10.0
